Organism: Homo sapiens
Source: Enrichr library Gene Perturbations from GEO
Set type: genes differentially expressed after knockdown, knockout, mutation or overexpression of the named gene
Resource: http://www.ncbi.nlm.nih.gov/geo/

Up-regulated or higher (313):
GOLPH3L, SNORA71B, TRIM22, DUSP5P1, CXCL10, EPSTI1, MIR503HG, OPHN1, ABCA11P, DEPDC1, LOC100128175, OR1A1, ETAA1, ZNF528, PRELID3B, SLC22A12, MND1, MAMDC2, NUF2, GRAMD2A, ZNF519, CDK1, ANP32E, DDX60, LOC100506318,
CEP44, VPS13A, PRKXP1, GABPB2, FLJ37201, TSLIG3B, NRIP1, RASA1, GUSBP3, GAS2L3, PGAP1, TNFSF10, MICU3, OMA1, DNER, CLHC1, INTU, PCF11, DEPDC7, CEP162, ATAD5, LINC00622, KIF14, TBC1D3H, CXCL11,
BUB1B, USP18, HAUS3, FKTN, RPL38, LOC100506828, SAMD9, LOC100286895, SPDYE1, PLA2G4A, VMP1, SPINK5, TPRG1, HACE1, RICTOR, DLGAP5, MT-ND6, RASEF, XPC, LOC100132352, ANKRD12, GIMAP2, FKSG49, LOC100288693, GOLGA8H,
NME9, SLC2A10, AUH, LCA5, LOC100506076, ANKRD20A9P, CENPE, ZNF195, LOC100505946, GBP3, MIF-AS1, ZNF415, LOC102606465, ZNF124, NME5, GNG11, ARID4A, ZNF658, PABPC4L, PSRC1, POLI, ZNF404, GABARAPL3, ANKRD20A3P, NEAT1,
EPS8, LOC100288069, DSCR8, H2AC11, LOC100287896, ZNF766, BBS12, LOC283588, SCLT1, MX1, METTL18, SLC25A21-AS1, NYNRIN, GPSM2, TOP2A, ZNF43, TRIM52, LOC729218, SNRNP48, CCNA2, KIF20B, LNP1, LRRC34, KIF15, CMPK2,
IFIT1, CAVIN2, PLAG1, IFI44, LOC100507226, NDC80, CCDC146, TRIM59, NMRAL2P, CCDC122, LURAP1L, DDX60L, CIP2A, MDM4, GATAD2B, PLSCR4, PTGR2, USP9Y, CDKN3, C7orf57, POTEM, G2E3, C5orf34, PNRC1, LYRM7,
KIF20A, ZNF835, LOC730101, AMY2B, LRRC25, IL6, LOC100287497, LOC100510649, ATOSA, LOC100507237, H2BC12, HERC5, H2AC6, SLFN12, TTC32, IFIT3, HNRNPU, RGPD8, MSANTD2, NANOG, IFIH1, KBTBD3, CCNG1, LOC100287401, PRB4,
MNS1, NMI, TRIM6, MX2, LOC653602, NNT-AS1, HSPA4L, QSER1, OAS1, LOC100505497, LOC440434, ANKRD36, PLGLB2, LOC100129550, IK, C17orf67, ACYP1, PNMA8A, RPGR, STRIP2, CEP55, LOC100510692, HOGA1, LENG8, CD160,
BPTF, IFT88, ZFP37, TSLP, RNF44, ZNF117, RB1CC1, LOC439911, STON1, JMY, GOLGB1, SNX15, IRF9, CEP290, ANKRD42, CCDC191, AMY1A, NCAPD2, COPG2IT1, TMEFF2, LHX4-AS1, SCARNA15, GPX8, LOC100506718, HMMR,
RSKR, PLSCR1, PCMTD1, BCLAF3, TLR3, LINC01448, EMC2, LINC00899, ZNF107, LOC100509558, FILIP1L, FBXL19, IFI44L, ZNF334, MEFV, LOC100289230, CENPC, LOC100286909, EPR1, KLRC1, MIR21, LRRCC1, RIGI, LOC100510697, KIF5B,
TBC1D31, LOC100506948, CENPF, CTBP1-DT, SEPSECS, ZNF702P, TCAM1P, ZNF280C, C18orf54, KIF18B, RUMY4, TIPE1, IRF2, ZNF490, POC5, GOLGA6L5P, SEC24B-AS1, GCC2, LOC100507328, ZNF492, USP54, ZNF436-AS1, STEAP2, MIR646HG, NECTIN4,
HMGN5, HELZ, IFNE, ZNF292, ZNF682, LINC00520, LOC100506130, TCHH, TTK, ZFP62, SLC16A14, ZNF695, GEN1, BTBD8, RPS11, OVOS2P, CROT, PIBF1, LOC100507455, GOLGA8G, IFT74, AKAP9, LINC00115, TRAPPC2, SYNE3,
ANKRA2, STC2, CCDST, PITPNA-AS1, KIF18A, LOC100505971, KIF11, FRK, SLIT2, IFIT2, ZNF204P, HSD17B6, CR1L

Down-regulated or lower (287):
AATF, ABCC1, ABHD16B, ACTB, ACTBP9, ACTN4, ADAMTS1, ADAT1, ADRM1, AJAP1, AKAP12, ALYREF, ANKRD36B, ANTKMT, AP2M1, AP2S1, AQP3, ARL4C, ARL6IP4, ASS1, ATG101, ATP6V0B, ATP6V0D1, AUP1, B4GALT5,
BAG1, BCAP31, BLVRB, BMP2, BRI3BP, BSG, C12orf57, C8orf33, CAPG, CCDC43, CCDC80, CCRL2, CCT2, CCT7, CD59, CD81, CDC37, CELP, CEMIP2, CENPB, CFL1, CHIA, CLMP, COL4A2, COPG1,
CORO1C, CRABP2, CREB3, CRIP2, CRLF1, CRTC2, CSRP1, CTSC, CTSD, CTSH, CXCL3, CYB561D2, DAW1, DHCR7, DHX37, DKC1, DLST, DNAJC17, DUSP4, EDF1, ELOVL1, EMP3, ENO1, FADS3, FAM167A,
FAM229A, FARSA, FBXW5, FIS1, FLAD1, FLJ16124, FLNA, FLNB, FLNC, FNDC10, FOS, FOSL1, FST, FSTL3, FTL, FZD9, GAA, GET4, GLIPR1, GPAT3, GPR137B, GPRC5A, GPS1, GPX3, GREM1,
GYS1, HADHA, HGS, HLA-B, HMOX2, HPCAL1, HS3ST2, HSDL1, HSF4, HSP90AB1, HSPB1, HYAL2, ID1, IER2, IFRD2, IGFBP3, IGFBP6, IGFL1, IL24, IL32, INO80E, ITGA3, ITGA5, ITPRIP, KANK3,
KCNK6, KLF5, KRT16, KRT17, KRT33A, KRT6B, KRT75, KRTDAP, LAD1, LAMB3, LCN2, LMNB2, LOC100507054, LOC339807, LOXL1, LPCAT1, LSR, LY6G6F, MAEA, MAGOH, MATN2, MDK, MED9, METRNL, METTL2A,
MFAP2, MMP1, MMP3, MMP9, MON1A, MRPL54, MRPS2, MRTO4, MSN, MXRA5, MYADM, MYDGF, MYG1, MYL7, MYL9, MYO1E, NDUFA13, NEFH, NELFE, NET1, NIP7, NOP56, NPTX1, NSG1, NUDT1,
ODC1, ORMDL2, P4HB, PCDH7, PDCL3P4, PDIA3, PHB1, PHETA1, PI3, PLAT, PLEC, PLP2, POR, PORCN, POTEKP, PPAN, PPIB, PPIF, PPM1G, PPRC1, PQBP1, PRCC, PRDX5, PSAP, PSMD13,
PSMD3, PTHLH, PXDN, RABAC1, RALY, RASA4B, RBM38, RBM4, RELB, RFC2, RFWD3, RFXANK, RHCG, RPL18AP3, RPL29, RPLP0P6, RPN1, RPP25, RPS14P3, RPS19BP1, RPS4XP6, S100A7, S100A9, S100P, SAA2,
SACK1G, SCAND1, SCUBE1, SDC1, SDC4, SELENOW, SERPINB2, SERPINE1, SGF29, SH3BGRL3, SH3BP5L, SLC25A1, SLC27A4, SLC43A3, SLC4A3, SLC61A1, SLC7A5, SLPI, SPATA2L, SPEM1, SPHK1, SPRR1A, SPRR1B, SRM, SSR2,
STEAP1B, SUGP1, TAGLN, TAGLN2, TEX264, TFPI2, THBD, TIMP1, TKT, TMBIM1, TMEM141, TMEM158, TMEM160, TMEM200A, TNFRSF12A, TOE1, TPD52L2, TPRG1L, TTTY14, TUBA1A, TWIST2, TXN2, UFC1, UPP1, UQCC3,
USP11, UXS1, VASP, VKORC1, VPS37B, WDR46, YIF1A, YIPF3, ZMYND19, ZNF593, ZNHIT1, ZYX

Gene set: DOCK4 OE human GSE9951 sample 1578
Study: GSE9951
